P2RY8 knockdown 96h PC3
Homo sapiens, Enrichr library L1000 Kinase and GPCR Perturbations

Set type: genes differentially expressed after knockdown, knockout, mutation or overexpression of the named gene
Resource: https://clue.io/

Up-regulated or higher (300):
SLC6A9, HS6ST1, MAP7D3, TDRD1, BRF1, CHMP1A, SPI1, GFM1, MOGAT2, ARHGEF15, KCNJ5, TRHR, MZF1, SLC2A4, BTRC, EPM2A, GML, SIGLEC5, SOX21, SLC35A1, GATA1, GAD2, SPPL2B, ASCL3, WDTC1,
H2AP, MS4A5, ADAM22, LCOR, GRIN2B, GNAO1, CCDC30, DMAC2, SSTR3, FAM182B, SYT2, DCAF13, C1orf159, CDCA3, HIF3A, KRT32, OR1A2, TCP10L3, RAP1GAP, VPS13D, UNC5C, MGC2889, TNPO2, AMH, GPR135,
OR2B6, FGF16, ACKR2, RUNDC3A, CARD14, GPR21, MTHFSD, RANGAP1, SEMA4G, KIR2DL1, TCP10L, ZNF580, TCP1, XRCC2, LOC100131532, MAP2K5, TAS2R3, GPR173, MYH14, GPR4, C13ORF41, ARL4D, RBM12B-AS1, MAS1, ABCA2,
KLHL35, SLC25A30, MLN, HROB, TACR1, WWOX, PRAMEF12, PPBPP2, GHRHR, AGPAT4, SOX4, PIK3R2, IRF2, KMT5A, MAPK8IP1, TTC22, OMG, BTNL2, ZBTB7A, GNAT2, CYBB, AKAP1, GABRQ, HR44, FN3K,
CHRNE, CFAP46, RPS16, CDK3, PTPN21, DIO3, KRT19P2, OSM, PRPF31, CHD5, IGFBP5, SAFB2, NOC4L, ADAM20, MAST1, KLHL1, RGSL1, C3orf36, CRYGA, TRMT61A, EHMT2, FRMD1, ULK4, GCKR, NGLY1,
GPX5, ANGEL1, LOC257152, KCNC3, FRMPD1, MIR622, CNNM2, NTSR2, CAMK2A, HOXB8, LOC100287483, RFX3, NPVF, TKFC, GABRR2, SLC38A7, ZZEF1, SFRP5, PPFIA3, CASP3, EPYC, LOC730227, CA7, OSBPL7, ATAT1,
REPS1, NPR3, FAAP24, USP5, HCN4, RAVER2, PDYN, GRIP1, IKZF1, DERL1, PRO2964, AMN, ZNF362, SPAG11B, ACTG1, MAPRE3, MTMR10, RPL18, GABRB2, TMEM143, ZC3H12A, MOB1A, PTMS, CST8, EFNA2,
COQ7, RARB, CCDC85B, GPR137, DCLK2, OR6A2, MIR600HG, P2RY4, LRRC36, TGM5, VIPR2, SPMAP2, ZNF428, PRX, OGFR, ELAC2, LOC145678, CEACAM3, CHMP5, MAMLD1, CACNB4, KRTAP1-1, TMPRSS5, DZIP3, LYPLA2P1,
PRKCE, MYH15, CDH20, HSPBP1, LINC00312, CDON, NOCT, ADGRB2, SCN10A, NTN1, SLC24A2, NGB, FASLG, CIITA, ADAMTS8, AGGF1, DRC4, SEC14L3, CNGB1, LPCAT4, CRYBB2, COLQ, HFE, DISC1, DLGAP2,
H3C8, GTPBP1, NEUROG3, OSBP, EIF2B5, PFKFB2, TAS2R13, LARGE1, GLP2R, LRP2BP, LOC100093698, OR3A3, PPP6R2, LY6G6E, DUSP21, SOX2, CARM1, TLN2, CRB1, COL19A1, URB1, ACOT11, MRTFA, NOVA2, TUB,
INSL5, BIN3-IT1, GNAT3, SEC14L4, HNRNPK, SYNGR1, ST6GALNAC2, VWA7, AVPR1A, HES1, ZNF287, LOC100505870, USP22, USP2, MCAT, ACOX3, PRDM12, CCDC57, HACL2, PPFIBP2, HRH2, RNF122, USP29, MAPK4, C22orf46P,
RCC1L, SLC25A12, OR10C1, CCN4, EPB41L4A, ASPSCR1, MYBPC3, OR1A1, BMP8A, MADCAM1, SORBS2, MMP16, OGFOD2, TP73, PCDHA10, YWHAH-AS1, RNPS1, DOHH, ZC3H7B, TP53BP1, DAXX, OR2S2, POMT2, NOD1, PAX1

Down-regulated or lower (300):
AARS1, ABCB11, ABCC9, ACHE, ADAM2, ADAM3A, AGFG1, AKIP1, AKIRIN2-AS1, ANAPC5, AP4S1, APAF1, ARAP1, ARFGAP3, ARHGAP17, ARHGEF5, ARNT, ASCL2, ASMT, ASNS, B4GALT1, BLZF1, BRD7P3, BTC, BUB1,
C1orf105, CACNA1G, CALU, CCDC40, CCDC86, CCDC88C, CCSER2, CD68, CDK13, CDKL5, CENPT, CHAC1, CHRNA10, CISD1, CKS2, CLASP2, CLCN1, CLIC4, CLSTN1, COA1, CPLX2, CREB1, CRH, CRYGC, CYTH2,
CYTH3, DCAF8, DDX28, DDX43, DEDD, DEPDC1, DHRS7, DMAC2L, DMRT1, DMTF1, DRD3, DUSP14, DUSP3, ELAC1, ELOVL2, ELP6, EMILIN2, ESYT1, EXO5, FABP5, FAM149B1, FBXL18, FBXO24, FBXO38, FBXO4,
FGF22, FOXL1, FRMD4B, FRMD8, GADD45GIP1, GDNF, GJC1, GLE1, GLRA1, GLYR1, GMPPB, GNGT1, GNL3LP1, GNPDA1, GOLGA2P5, GPATCH1, GPC1, GPR176, GPR45, GRM1, GRM8, GSAP, GSC2, GTF2E2, GTF3C3,
H2AZ1, H3-4, HBP1, HDLBP, HERC4, HIC1, HMGXB3, HNRNPA3P1, HNRNPC, HOXD9, HTR7, IFNA2, IFNA6, IGHA1, IGHG1, IL1RAPL1, IL1RAPL2, IL23A, IMPG2, ITGB1, KCNC4, KDELR2, KDM4D, KDM5B, KMT2D,
LARP4, LBR, LEMD3, LGALS8, LHX5, LIMK1, LOC100131298, LOC220077, LOC51145, LOC79999, LRP1, LRP10, LRRC20, LTBR, LY6G5C, MAGEB3, MCFD2, MCM4, METTL5, MGC4859, MGST3, MIA2, MLL4, MOXD1, MRPS18C,
MRPS2, MSH3, MT1G, MTNR1B, MYEF2, MYL6, NAB2, NABP1, NCBP1, NDUFA2, NDUFAF5, NDUFAF7, NEUROG1, NF2, NFX1, NIN, NOP14-AS1, NPAT, NPHP1, NRDE2, NRF1, NUDT11, NUMB, NUP85, NUP98,
OR7A17, OR7E87P, OSGIN2, OTUD7B, PAK2, PAX5, PBOV1, PCDHB1, PCDHB17P, PCDHGA11, PCYT1A, PDC, PDX1, PIP4K2B, PKNOX1, PLD3, PLEKHH3, POLR1F, PPEF2, PPP2CB, PPP2R2D, PRKACG, PSMD4, PTPN12, PTTG2,
R3HCC1L, RAB1A, RAB3GAP2, RAB7A, RAB9BP1, RAD51, RAD54B, RAN, RAPSN, RASA3, RASSF8, RBBP9, RBM48, RECQL5, RETREG2, RFX7, RHEB, RHPN1-AS1, RNF2, RPL23A, RPL30, RPL32, RPL39, RPLP0, RPLP1,
RPS10, RPS13, RPS15A, RPS18, RPS20, RPS23, RPS24, RTF2, SAGE1, SCAND2P, SEC24D, SGCB, SHH, SKP1, SLC25A16, SLC2A10, SLC39A1, SLC5A5, SLC6A6, SLC8A1, SLC8B1, SLTM, SMAD4, SMC1A, SMURF1,
SNX6, SP1, SPAG7, SPTAN1, SQSTM1, SSTR1, SSX3, STAM2, STK3, TADA2A, TAF12, TAPBP, TBC1D22B, TBC1D29P, TBXA2R, TDRD7, TEDAR, TIGD6, TIMELESS, TIMP1, TIPARP, TLL1, TMEM209, TMEM50A, TNP2,
TP53I11, TPST1, TRBV10-2, TTPA, TUBB7P, UBAP1, UBE2A, USP39, UTP25, VAMP3, VSX1, WNT8B, WRNIP1, WSCD2, ZBTB14, ZBTB48, ZCCHC4, ZDHHC18, ZMYM5, ZNF10, ZNF212, ZNF257, ZNF34, ZNF549, ZPR1P1
